Organism: Homo sapiens
Source: Enrichr library LINCS L1000 Chem Pert
Set type: genes differentially expressed after treatment with a drug or compound
Resource: https://clue.io/

Up-regulated or higher (102):
- ABAT (4-aminobutyrate aminotransferase)
- ABCA1 (ATP binding cassette subfamily A member 1)
- ABCC3 (ATP binding cassette subfamily C member 3)
- ABI2 (abl interactor 2)
- ADH5 (alcohol dehydrogenase 5 (class III), chi polypeptide)
- AKAP9 (A-kinase anchoring protein 9)
- ALDOB (aldolase, fructose-bisphosphate B)
- ALOX5AP (arachidonate 5-lipoxygenase activating protein)
- AMIGO2 (adhesion molecule with Ig like domain 2)
- AMT (aminomethyltransferase)
- AMZ2 (archaelysin family metallopeptidase 2)
- ANKRA2 (ankyrin repeat family A member 2)
- ANKRD12 (ankyrin repeat domain 12)
- ANP32A (acidic nuclear phosphoprotein 32 family member A)
- APEH (acylaminoacyl-peptide hydrolase)
- APOE (apolipoprotein E)
- ARID1A (AT-rich interaction domain 1A)
- ASF1A (anti-silencing function 1A histone chaperone)
- ASRGL1 (asparaginase and isoaspartyl peptidase 1)
- ATAD2 (ATPase family AAA domain containing 2)
- B3GALT1 (beta-1,3-galactosyltransferase 1)
- B9D2 (B9 domain containing 2)
- BAG4 (BAG cochaperone 4)
- BLCAP (BLCAP apoptosis inducing factor)
- BNC2 (basonuclin zinc finger protein 2)
- BTN3A3 (butyrophilin subfamily 3 member A3)
- C1GALT1 (core 1 synthase, glycoprotein-N-acetylgalactosamine 3-beta-galactosyltransferase 1)
- C5 (complement C5)
- CACNA1I (calcium voltage-gated channel subunit alpha1 I)
- CALCRL (calcitonin receptor like receptor)
- CALM1 (calmodulin 1)
- CANT1 (calcium activated nucleotidase 1)
- CAPRIN1 (cell cycle associated protein 1)
- CASKIN2 (CASK interacting protein 2)
- CBLL1 (Cbl proto-oncogene like 1)
- CCNA2 (cyclin A2)
- CCR3 (C-C motif chemokine receptor 3)
- CD40 (CD40 molecule)
- CD81 (CD81 molecule)
- CDADC1 (cytidine and dCMP deaminase domain containing 1)
- CDC14A (cell division cycle 14A)
- CDH15 (cadherin 15)
- CDHR1 (cadherin related family member 1)
- CDK16 (cyclin dependent kinase 16)
- CEBPD (CCAAT enhancer binding protein delta)
- CEP97 (centrosomal protein 97)
- CHIC2 (cysteine rich hydrophobic domain 2)
- CLN3 (CLN3 lysosomal/endosomal transmembrane protein, battenin)
- COL1A2 (collagen type I alpha 2 chain)
- CRBN (cereblon)
- CSN3 (casein kappa)
- DICER1 (dicer 1, ribonuclease III)
- DNAJC6 (DnaJ heat shock protein family (Hsp40) member C6)
- DPT (dermatopontin)
- EDA (ectodysplasin A)
- EDA2R (ectodysplasin A2 receptor)
- EDEM3 (ER degradation enhancing alpha-mannosidase like protein 3)
- EP300 (EP300 lysine acetyltransferase)
- ERG28 (ergosterol biosynthesis 28 homolog)
- ERGIC3 (ERGIC and golgi 3)
- ERLIN1 (ER lipid raft associated 1)
- GPX3 (glutathione peroxidase 3)
- GTF2E2 (general transcription factor IIE subunit 2)
- HAX1 (HCLS1 associated protein X-1)
- HSPH1 (heat shock protein family H (Hsp110) member 1)
- KCND3 (potassium voltage-gated channel subfamily D member 3)
- LOC100170939
- LOXL1 (lysyl oxidase like 1)
- LSM14A (LSM14A mRNA processing body assembly factor)
- LYRM1 (LYR motif containing 1)
- MBNL2 (muscleblind like splicing regulator 2)
- METTL4 (methyltransferase 4, N6-adenosine)
- MFSD1 (major facilitator superfamily domain containing 1)
- MNAT1 (MNAT1 component of CDK activating kinase)
- MYLK (myosin light chain kinase)
- NOC2L (NOC2 like nucleolar associated transcriptional repressor)
- NPY (neuropeptide Y)
- NQO2 (N-ribosyldihydronicotinamide:quinone dehydrogenase 2)
- PDE4DIP (phosphodiesterase 4D interacting protein)
- PKP3 (plakophilin 3)
- PLXDC1 (plexin domain containing 1)
- PLXNA1 (plexin A1)
- POLD4 (DNA polymerase delta 4, accessory subunit)
- PTGDR (prostaglandin D2 receptor)
- PTK2B (protein tyrosine kinase 2 beta)
- RASGRF1 (Ras protein specific guanine nucleotide releasing factor 1)
- RBM15B (RNA binding motif protein 15B)
- RETREG2 (reticulophagy regulator family member 2)
- RFPL2 (ret finger protein like 2)
- RGS5 (regulator of G protein signaling 5)
- RIMS2 (regulating synaptic membrane exocytosis 2)
- RPAP1 (RNA polymerase II associated protein 1)
- RPL18 (ribosomal protein L18)
- SLC3A2 (solute carrier family 3 member 2)
- SMC1A (structural maintenance of chromosomes 1A)
- SPINK2 (serine peptidase inhibitor Kazal type 2)
- STK10 (serine/threonine kinase 10)
- SYNGR3 (synaptogyrin 3)
- TCF12 (transcription factor 12)
- TMEM258 (transmembrane protein 258)
- TMEM50B (transmembrane protein 50B)
- TPI1 (triosephosphate isomerase 1)

Down-regulated or lower (45):
AIF1 ARHGAP19 ASS1 AURKA BBS7 CABIN1 CDC42 CETN3 CHMP6 CMPK1 CNOT4 COBLL1 COPB2 CPNE3 CPSF7 DNAJB2 DNAJB4 DPP6 GMFB HMBS IFT122 IKBKB KARS1 KPNB1 KYAT3
MTCL1 OR10J1 PLXND1 SMNDC1 SNTB2 SPTAN1 YRDC ZNF783 ZNF787 ZNF79 ZNF862 ZNHIT2 ZNHIT3 ZNHIT6 ZPBP ZRSR2 ZSCAN12 ZSCAN16 ZYX ZZEF1

Gene set: CPC008 VCAP 24H-ncgc00182382-01-10.0
